Organism: Homo sapiens
Source: CM4AI KOLF21J CRISPRi Gene Perturbation Atlas, Harmonizome

Up-regulated genes (243):
TMPRSS12, AKR7L, C10orf105, RAD9B, BIVM, CLEC5A, BMP8B, ALLC, FAM246C, MAP3K7CL, LMX1B, SLCO1C1, CFAP45, ANKRD61, ANKRD2, RORC, CALCR, RHAG, OR52N2, CTSS, BCO1, CROCC2, CNOT4, FAM229A, USP36,
MAP3K6, AQP3, HIGD1C, LRRN4, NDRG1, SYNPR, WDR13, IL5, WFDC5, FNTA, ZNF625, IRX5, AKNAD1, OXER1, ARG1, TEX38, KAT2A, TPPP, OVCH1, ECM1, ZNF641, STX19, FBXO40, PRSS22, SLC25A15,
LY6H, CDH2, SPINK6, NPHS2, ARL13A, CXCL13, HIC1, TMEM86B, AHSP, IL40, CASP10, PRB2, KCNK3, AQP7, L2HGDH, OR56A4, SPMIP11, DDN, SCIMP, CCR9, SHBG, SMARCA5, ANKRD12, IMPG2, PCDHB12,
BZW1, MRLN, FAP, LRRIQ4, TAS2R42, RPF1, DDX53, MAP4K5, SSTR1, DHH, ALOX15B, SESN3, SURF4, ATP2B3, CARD9, PPP1R3A, INSL3, WNT8B, PRB3, SPEGNB, CD300LF, SOFU1, KRT27, CHCHD7, TIGD1,
GABRD, MAEL, GDF9, MSANTD1, ACE2, HGF, PROX1, KCNC2, LPXN, CTAGE9, ADRB3, LRRC71, SCN2B, ABCC11, ARSH, ANKRD30A, TMIGD2, TMTC1, NPBWR1, HTR3C, IRX4, NTRK1, KLK7, ALG3, ULBP3,
SYNE3, RSPH6A, LRRC25, GNRHR, PLAAT2, LHX4, PPP6R2, ADGRG1, EDARADD, FBXL8, HTR1B, CYSRT1, OPN5, PTX3, ANGPTL7, PCP4L1, FGD5, THSD7A, OXT, CERT1, TAS2R19, PDIA4, CD177, USP9X, ANXA10,
NFAM1, PCDHAC2, GALNT15, TBXT, EPOP, CALCA, BPIFC, NDUFB1, IDO2, PNCK, CPT1B, TMEM238L, SEZ6L, SHC2, RFNG, USP26, MZB1, NLRP6, DCXR, BTNL2, MYF5, YIPF7, STMN4, ACOT1, VRTN,
NT5DC4, ANKRD1, TTYH3, ZAR1, PIK3C2A, GYPE, PTGIR, MINDY4B, PRDM1, TMEM217, GKN2, DMTF1, BLZF1, H3-5, SGCA, ADAD2, ASB6, LOC124903372, ELAVL2, TEKTL1, TRHR, P3R3URF, BGLAP, MPIG6B, MYL10,
DIP2B, PLEKHB2, RCBTB2, GARIN1B, PCARE, KISS1, CD80, CCR4, MS4A13, SPATA31H1, GYPB, PTGER2, GLOD5, PLEKHA8, WEE2, TRPC5OS, NPIPB8, CAMTA2, LMX1A, PRKAG2, NT5C1B, TM9SF1, INHBA, KCNA6, LRRC4B,
OOSP3, CYBB, BSX, NXPE1, MEI1, CFAP206, KCNE4, LHX5, DES, P4HA1, CALR, KANTR, GOLGA8Q, TAS2R13, ZZZ3, ASCL1, CELF6, OR2A12

Silenced gene: ZNF808
